Gene list: CPC006 SKMEL28 6H-BRD-K10705233-40.0
Species: Homo sapiens
Database: Enrichr library LINCS L1000 Chem Pert
Set type: genes differentially expressed after treatment with a drug or compound
Resource: https://clue.io/

Up-regulated or higher (150):
- RPL31 (ribosomal protein L31)
- STX1A (syntaxin 1A)
- POP5 (POP5 ribonuclease P/MRP subunit)
- FBXL12 (F-box and leucine rich repeat protein 12)
- ZNF839 (zinc finger protein 839)
- CACNG4 (calcium voltage-gated channel auxiliary subunit gamma 4)
- ZP2 (zona pellucida glycoprotein 2)
- DGCR11 (DiGeorge syndrome critical region gene 11)
- ZNF83 (zinc finger protein 83)
- PLXDC1 (plexin domain containing 1)
- SLC38A6 (solute carrier family 38 member 6)
- PLXNA1 (plexin A1)
- FAM149B1 (family with sequence similarity 149 member B1)
- TFPI (tissue factor pathway inhibitor)
- UTP14A (UTP14A small subunit processome component)
- CALU (calumenin)
- TALDO1 (transaldolase 1)
- ZNHIT6 (zinc finger HIT-type containing 6)
- C5 (complement C5)
- ATP6V0E1 (ATPase H+ transporting V0 subunit e1)
- ZNF821 (zinc finger protein 821)
- SH3BP5 (SH3 domain binding protein 5)
- SLC35E2A (solute carrier family 35 member E2A (pseudogene))
- SQLE (squalene epoxidase)
- ZRSR2 (zinc finger CCCH-type, RNA binding motif and serine/arginine rich 2)
- NOL7 (nucleolar protein 7)
- SRGN (serglycin)
- AGK (acylglycerol kinase)
- GPR107 (G protein-coupled receptor 107)
- HEMK1 (HemK methyltransferase 1, mitochondrial release factors N(5)-glutamine)
- NOTCH1 (notch receptor 1)
- FDFT1 (farnesyl-diphosphate farnesyltransferase 1)
- ADRA2B (adrenoceptor alpha 2B)
- BCLAF1 (BCL2 associated transcription factor 1)
- ZNF783 (zinc finger protein 783)
- TMEM230 (transmembrane protein 230)
- GPC1 (glypican 1)
- RFX1 (regulatory factor X1)
- ASRGL1 (asparaginase and isoaspartyl peptidase 1)
- CREBZF (CREB/ATF bZIP transcription factor)
- SERPINB13 (serpin family B member 13)
- ZNF93 (zinc finger protein 93)
- ZNF84 (zinc finger protein 84)
- PKP3 (plakophilin 3)
- SOD2 (superoxide dismutase 2)
- EPOR (erythropoietin receptor)
- RIMS2 (regulating synaptic membrane exocytosis 2)
- ITPR1 (inositol 1,4,5-trisphosphate receptor type 1)
- BAHCC1 (BAH domain and coiled-coil containing 1)
- OXA1L (OXA1L mitochondrial inner membrane insertase)
- NOS3 (nitric oxide synthase 3)
- SLC38A7 (solute carrier family 38 member 7)
- ENPP1 (ectonucleotide pyrophosphatase/phosphodiesterase 1)
- ATP2B1 (ATPase plasma membrane Ca2+ transporting 1)
- SRC (SRC proto-oncogene, non-receptor tyrosine kinase)
- AAK1 (AP2 associated kinase 1)
- SERPINB3 (serpin family B member 3)
- ASF1A (anti-silencing function 1A histone chaperone)
- DICER1 (dicer 1, ribonuclease III)
- ATP2C1 (ATPase secretory pathway Ca2+ transporting 1)
- SPR (sepiapterin reductase)
- AQP1 (aquaporin 1 (Colton blood group))
- ANGPTL2 (angiopoietin like 2)
- ZYX (zyxin)
- SPN (sialophorin)
- ADGRE5 (adhesion G protein-coupled receptor E5)
- DNAH17 (dynein axonemal heavy chain 17)
- MNAT1 (MNAT1 component of CDK activating kinase)
- SLC29A1 (solute carrier family 29 member 1 (Augustine blood group))
- SRPK3 (SRSF protein kinase 3)
- ATP2B3 (ATPase plasma membrane Ca2+ transporting 3)
- CD3G (CD3 gamma subunit of T-cell receptor complex)
- PODXL (podocalyxin like)
- PPCDC (phosphopantothenoylcysteine decarboxylase)
- PRX (periaxin)
- SOX11 (SRY-box transcription factor 11)
- SIKE1 (suppressor of IKBKE 1)
- ABHD5 (abhydrolase domain containing 5, lysophosphatidic acid acyltransferase)
- ATP1A1 (ATPase Na+/K+ transporting subunit alpha 1)
- PCGF2 (polycomb group ring finger 2)
- ZSCAN16 (zinc finger and SCAN domain containing 16)
- ZNRF4 (zinc and ring finger 4)
- MAGEB2 (MAGE family member B2)
- SPPL2B (signal peptide peptidase like 2B)
- ZZEF1 (zinc finger ZZ-type and EF-hand domain containing 1)
- SLC22A5 (solute carrier family 22 member 5)
- PLSCR4 (phospholipid scramblase 4)
- NABP1 (nucleic acid binding protein 1)
- EIF4B (eukaryotic translation initiation factor 4B)
- SORBS3 (sorbin and SH3 domain containing 3)
- NOX4 (NADPH oxidase 4)
- CCL25 (C-C motif chemokine ligand 25)
- DPT (dermatopontin)
- EPHA3 (EPH receptor A3)
- PLP1 (proteolipid protein 1)
- APBA1 (amyloid beta precursor protein binding family A member 1)
- UBQLN2 (ubiquilin 2)
- SPINK2 (serine peptidase inhibitor Kazal type 2)
- DNAH9 (dynein axonemal heavy chain 9)
- ARHGAP35 (Rho GTPase activating protein 35)
- ZNHIT1 (zinc finger HIT-type containing 1)
- RAC2 (Rac family small GTPase 2)
- GPR22 (G protein-coupled receptor 22)
- ADH5 (alcohol dehydrogenase 5 (class III), chi polypeptide)
- CORO1A (coronin 1A)
- SLC30A10 (solute carrier family 30 member 10)
- CDC14B (cell division cycle 14B)
- ESR1 (estrogen receptor 1)
- ZSCAN12 (zinc finger and SCAN domain containing 12)
- PLVAP (plasmalemma vesicle associated protein)
- BSPRY (B-box and SPRY domain containing)
- SFN (stratifin)
- CD44 (CD44 molecule (IN blood group))
- BAG4 (BAG cochaperone 4)
- POLR3F (RNA polymerase III subunit F)
- ZNHIT2 (zinc finger HIT-type containing 2)
- POLR1HASP (POLR1H antisense, pseudogene)
- ARID1A (AT-rich interaction domain 1A)
- CYTH1 (cytohesin 1)
- CNOT7 (CCR4-NOT transcription complex subunit 7)
- COQ8A (coenzyme Q8A)
- COPZ2 (coat protein complex I subunit zeta 2)
- APMAP (adipocyte plasma membrane associated protein)
- PLK1 (polo like kinase 1)
- TANC2 (tetratricopeptide repeat, ankyrin repeat and coiled-coil containing 2)
- SMNDC1 (survival motor neuron domain containing 1)
- APEH (acylaminoacyl-peptide hydrolase)
- HLA-DRA (major histocompatibility complex, class II, DR alpha)
- RBM15B (RNA binding motif protein 15B)
- ADRA2A (adrenoceptor alpha 2A)
- ZPBP (zona pellucida binding protein)
- CACNG5 (calcium voltage-gated channel auxiliary subunit gamma 5)
- ALX3 (ALX homeobox 3)
- GPR31 (G protein-coupled receptor 31)
- CLPX (caseinolytic mitochondrial matrix peptidase chaperone subunit X)
- IGHM (immunoglobulin heavy constant mu)
- DPF2 (double PHD fingers 2)
- RFPL2 (ret finger protein like 2)
- CDH3 (cadherin 3)
- AMDHD2 (amidohydrolase domain containing 2)
- EIF1AX (eukaryotic translation initiation factor 1A X-linked)
- PLS3 (plastin 3)
- HOMER2 (homer scaffold protein 2)
- RNASEH2A (ribonuclease H2 subunit A)
- PLXNB1 (plexin B1)
- PPP1R14B (protein phosphatase 1 regulatory inhibitor subunit 14B)
- PRKAR1B (protein kinase cAMP-dependent type I regulatory subunit beta)
- POLR2J (RNA polymerase II subunit J)
- CREBBP (CREB binding lysine acetyltransferase)
- DNTTIP2 (deoxynucleotidyltransferase terminal interacting protein 2)

Down-regulated or lower (40):
ABR, ACAA1, ACOT7, ACTL6B, ADAM23, ADCY9, ALDH9A1, ALDOA, AP1M2, BABAM2, C2orf72, CALM1, CAMK2B, CLEC1B, CMAS, CYP1A2, DENR, DTNB, EGLN1, GPLD1, GRM1, IGFBP3, IL12A, IL21R, INF2,
ITIH4, KEAP1, KRT5, LHCGR, LMX1B, MCTP1, NGRN, NOX1, NR3C1, PRAMEF11, PRKCI, PRRC2C, SMC4, TGM1, XRCC4
